# CEMP1

Organism: Homo sapiens
Source: CM4AI KOLF21J CRISPRi Gene Perturbation Atlas, Harmonizome

Up-regulated genes (249):
ACACA, ACP7, AGTR1, ALPK3, AMBN, ANKRD10, ANKRD62, ANXA4, ANXA5, APOL1, ARK2N, ARL14EPL, ARPC1A, ART1, ART3, AVP, BACE1, BANF2, BCL2A1, BEST3, BTBD16, C11orf42, C1orf216, C1orf35, C4orf54,
C6, CATSPERZ, CCDC110, CCDC17, CCR3, CD160, CEACAM5, CFAP77, CFHR5, CGAS, CHRNA6, CIMIP2B, CLCN1, CLDN9, CLEC2D, CLEC6A, CNOT4, CPO, CRHR2, CTSS, CYLC1, DCSTAMP, DDX53, DEFB1, DEFB108B,
DHH, DHX37, DYNAP, ECHDC2, EGLN2, EHF, EMX2, EPB41L5, F2RL2, FAIM2, FANCB, FBXL8, FBXO47, FFAR4, FGR, FOXS1, GATA6, GDF9, GGACT, GH1, GLYAT, GLYATL3, GOLGA7B, GOLGA8N, GPN3,
GPR68, GPR75, GPX5, GSDMA, GSDMC, GSTM5, GUCY1B1, H2BC12L, H2BC3, H3C13, HBA2, HBM, HBZ, HEPH, HEPN1, HHATL, HINT3, HLF, HLX, HNF1A, HNF4A, HSF4, HTR2A, IL13, IL23R,
IL36R, IL5, IL9R, IREB2, ISLR, KCNA1, KLF1, KLF2, KNG1, LAMP5, LGALS7B, LGR5, LIPM, LOC102724877, LORICRIN, LOXL4, LRCOL1, LST1, LY6G6D, MAL, MAP3K4, MEIG1, MIA, MIB2, MISP,
MKNK2, MRO, MRPS31, MS4A3, MTA1, MTARC1, MYL7, MYO1F, NANOS3, NAPSA, NCKAP5, NCOR2, NKX2-2, NOP9, NOTCH2NLB, NOX1, NPAS2, NPBWR2, NPY2R, NUTM2B, ODAPH, OIT3, OR52K2, OR56B1, OR5V1,
OSBP2, OTOP2, OTP, OXT, P2RX2, PAX3, PDCD1LG2, PDILT, PEF1, PGA5, PHLPP2, PHOX2B, PIRT, PITX1, PLA2G2C, PLA2G4E, PLK5, PMP2, PNLIPRP2, PNPLA8, POLD1, POTEG, PRSS23, RAB40AL, RESF1,
RFPL1, RGR, RGS13, RGS21, RHOXF2B, RP1, RPS6KB1, S100G, SAMD8, SARS1, SCO2, SELE, SELP, SLC15A1, SLC25A45, SLC44A5, SLC45A2, SLC49A3, SLC6A12, SLC6A2, SLC7A1, SLX1B, SMAD3, SMC3, SMDT1,
SNRPF, SP5, SPINT3, SPP2, SRGN, STAP1, STRADB, SYN2, TAS2R1, TBPL2, TEKT2, TGM4, THAP8, THTPA, TIGIT, TM4SF19, TMEM47, TMEM80, TNFSF18, TOB1, TPD52L2, TPTE, TRARG1, TRIM67, TRIM69,
TRPM5, TSSK4, TTC36, TUBA8, UBE2A, UNC93A, VAV1, VEGFC, VPS4B, VTA1, VTN, WDR45B, WFDC10A, WFDC6, WFDC8, WNT8B, YY1AP1, ZBTB45, ZC3H12D, ZCWPW1, ZNF334, ZNF48, ZNF593OS, ZNF648
